CPC004 PC3 24H-digoxin-10.0
Homo sapiens, Enrichr library LINCS L1000 Chem Pert

Set type: genes differentially expressed after treatment with a drug or compound
Resource: https://clue.io/

Up-regulated or higher (50):
CEP104, DPYSL3, CTDP1, PLCE1, NABP1, PRCP, ATP11A, CLCNKB, TGFB2, ZWILCH, SYK, JUN, ARID5B, APOE, SUB1, OGG1, HSPH1, DTNA, CEP72, ITGA4, CEP76, RNGTT, GPR107, ATP1A1, EMC7,
CNTNAP2, CHD8, C11orf71, ALDH18A1, TBXA2R, CPD, NPTN, GRM5, NOX4, HAVCR1, PTMA, ARHGAP22, RAD50, AMDHD2, MELK, ZNF512B, TAF1A, ITGA2B, TCP10L3, NOS3, CCDC59, ARHGAP19, NPTX1, IL16, APOOL

Down-regulated or lower (50):
ABCA2, ABCG1, ACYP2, ADCK2, ADGRB1, AKAP13, ALX4, AMACR, APRT, ARID3B, ASAP3, ATP7A, BAHD1, BHLHE40, BNC2, CA4, CANT1, CAPNS1, CAPRIN1, CAT, CCDC144A, CEACAM5, CENPC, CEP135, CEP97,
CLEC1B, COPB2, CPNE6, CTSE, DPP4, DYNC2LI1, DYNLL1, EML3, EVA1B, FAM53B, FBXO38, FERMT2, GABRR2, GZMH, HAND2, HDAC6, LPGAT1, LYRM1, NPEPL1, PLS1, RECK, RUVBL1, TMCO1, TMEM109, TRIM2
